iopamidol-3473
Homo sapiens, Harmonizome dataset CMAP Signatures of Differentially Expressed Genes for Small Molecules

Set type: small molecule perturbation
Association: gene-small molecule associations by differential expression of gene following small molecule perturbation
Measurement: gene expression by microarray

Increased expression (100):
WDR76, AK2, MED18, FABP6, SETD1B, FDX1, ALDH6A1, PRRG4, LTBP4, FBXL18, NEAT1, AFG2B, ZNF44, RNFT1, REEP1, ATM, PSPH, GINS4, RPL23AP32, CUL9, IL6ST, AFDN, IFT27, CLN8, MXD3,
CACNA1H, SBNO1, RABGAP1, SYNJ1, GLYR1, NCBP1, NGLY1, RIN2, ST3GAL2, SCAI, ZNF639, GNL3L, ACADS, ALMS1, LHX6, RALGPS2, PLA2G1B, CASP2, PPIA, MR1, ENTPD4, SPTAN1, ECE1, SVEP1, PVR,
SIAH1, FGFR1, IGHG1, CFLAR, SUZ12P1, MYO1D, ZNF652, LMO4, ATPAF2, TMT1A, PSMB2, PIP5K1A, ZNF286A, PTPN2, ATF7IP, SPRY2, SYNJ2, HDAC5, ATP6V0A1, H2BC8, RASAL2, ELOVL2, ARL4C, LRCH1, VPS13B,
INPP5B, DCAF8, KIAA0930, KLF3, RNF2, PCDH9, WNK1, RNF31, MAP3K8, SIRAL2, GUSBP3, CDC42EP2, CEACAM5, CGA, NEK9, PAWR, NDUFAF7, SIX2, MTMR3, PLK4, CLCF1, WSB1, IFNAR1, TMEM209, MUC3A

Decreased expression (97):
ABCC4, ABHD14A, ABI3BP, ABLIM3, ADM, ALDOC, ALG12, ALOX12P2, ANKZF1, ATP13A2, AUP1, B4GALNT1, BFSP1, BGLAP, C6orf47, CASKIN2, CCDC85C, CDK20, CEP170B, CIRSR, CLN6, CRY2, DUSP13B, DVL1, ELMO3,
EPHX2, FAM222B, FBRS, GAMT, GARRE1, GCNT2, GIT1, GPR143, H2BC17, H4C4, HLA-J, HSD17B1, HYI, IGSF1, IKZF5, INO80D, INPP5E, INPP5J, JMJD4, KIAA0513, KIF13B, LGALS3BP, LIME1, LPAR4, LRRC37A2,
MAB21L4, MACF1, MAD1L1, MAFG, MAP4K2, MAPK3, MAPKBP1, MCOLN3, MFAP2, NLK, NT5E, PCOTH, PCYT2, PDE12, PDPR, POLL, RAB3D, RNF126P1, RNF170, SCN1B, SEMA4A, SEMA4D, SFT2D2, SGCG, SIGLEC15,
SIRT6, SLC12A6, SLC12A8, SMPDL3B, SPINK4, ST3GAL5, TBC1D19, TMEM183A, TNS2, TRIM66, USP20, VASH2, VEGFC, WLS, XAB2, ZFHX3, ZNF211, ZNF248, ZNF480, ZNF586, ZNF747, ZNF816
